Set: CRCGN015_MCF10A.TP53.M_24H:H08
Species: Homo sapiens
Database: Harmonizome dataset Carcinogenome Chemical Perturbation Carcinogenicity Signatures
Description: 4-aminostilbene 33.46 um perturbation at 24 h in MCF10A.TP53.M (Carcinogenome)
Set type: small molecule perturbation
Association: gene-small molecule perturbation associations by differential expression of gene following small molecule perturbation
Measurement: gene expression by L1000 assay

Increased expression (62):
SPAG4 STIMATE MAPKAPK5 SLC25A14 ADAT1 AXIN1 AIFM1 HBB TIAM1 PPP1R13B YTHDF1 F8A2 MMP8 TMEM231 AGR2 NFIL3 RIPPLY2-CYB5R4 PRKAB2 NUCB2 CEACAM8 IARS1 OVOL2 ABHD4 TEAD3 XIAP
KIF20A NSDHL BPHL GPC4 GPR88 DEFA3 SPRY1 PLPP6 VAMP7 EPHX1 TROAP RNF5 STOM ANKRA2 HAGH NRSN2 SYNGR2 ENPP4 PDZD8 TBPL1 GADD45G PIERCE1 RNF43 PALB2 TACO1
ZNF76 MX2 ELF4 LTN1 SLC35A5 ZNF322 AGO2 BIK HBA1 MAGEA11 ZNF443 HMOX1

Decreased expression (86):
- KRT14 (keratin 14)
- HSPA8 (heat shock protein family A (Hsp70) member 8)
- OXA1L (OXA1L mitochondrial inner membrane insertase)
- DSG2 (desmoglein 2)
- HAT1 (histone acetyltransferase 1)
- TRAPPC3 (trafficking protein particle complex subunit 3)
- TUBB6 (tubulin beta 6 class V)
- TM9SF3 (transmembrane 9 superfamily member 3)
- CTNND1 (catenin delta 1)
- ANXA2 (annexin A2)
- SSB (small RNA binding exonuclease protection factor La)
- RBM34 (RNA binding motif protein 34)
- GRWD1 (glutamate rich WD repeat containing 1)
- CIAPIN1 (cytokine induced apoptosis inhibitor 1)
- SORBS3 (sorbin and SH3 domain containing 3)
- SAV1 (salvador family WW domain containing protein 1)
- CCDC68 (coiled-coil domain containing 68)
- GNL2 (G protein nucleolar 2)
- TIPARP (TCDD inducible poly(ADP-ribose) polymerase)
- RCBTB2 (RCC1 and BTB domain containing protein 2)
- OSGEPL1 (O-sialoglycoprotein endopeptidase like 1)
- SF3A3 (splicing factor 3a subunit 3)
- NAALADL1 (N-acetylated alpha-linked acidic dipeptidase like 1)
- NOC3L (NOC3 like DNA replication regulator)
- PYGL (glycogen phosphorylase L)
- PPP2R3C (protein phosphatase 2 regulatory subunit B''gamma)
- MAPKAPK3 (MAPK activated protein kinase 3)
- EIF3H (eukaryotic translation initiation factor 3 subunit H)
- TOMM20 (translocase of outer mitochondrial membrane 20)
- CYP26B1 (cytochrome P450 family 26 subfamily B member 1)
- WAPL (WAPL cohesin release factor)
- MACROD1 (mono-ADP ribosylhydrolase 1)
- LSM14A (LSM14A mRNA processing body assembly factor)
- NDUFS3 (NADH:ubiquinone oxidoreductase core subunit S3)
- RTN3 (reticulon 3)
- KCTD7 (potassium channel tetramerization domain containing 7)
- PRRX1 (paired related homeobox 1)
- BMP6 (bone morphogenetic protein 6)
- TSG101 (tumor susceptibility 101)
- SLC35C1 (solute carrier family 35 member C1)
- RRM1 (ribonucleotide reductase catalytic subunit M1)
- PLSCR4 (phospholipid scramblase 4)
- UFC1 (ubiquitin-fold modifier conjugating enzyme 1)
- LBHD1 (LBH domain containing 1)
- CMPK1 (cytidine/uridine monophosphate kinase 1)
- TRIM9 (tripartite motif containing 9)
- SLC25A6 (solute carrier family 25 member 6)
- ZMYM4 (zinc finger MYM-type containing 4)
- HGSNAT (heparan-alpha-glucosaminide N-acetyltransferase)
- LIMD1 (LIM domain containing 1)
- ATP11B (ATPase phospholipid transporting 11B (putative))
- CRTAP (cartilage associated protein)
- CAPN2 (calpain 2)
- PNMA8A (PNMA family member 8A)
- COLGALT2 (collagen beta(1-O)galactosyltransferase 2)
- INPP5B (inositol polyphosphate-5-phosphatase B)
- IMMT (inner membrane mitochondrial protein)
- FBL (fibrillarin rRNA 2'-O-methyltransferase)
- BCL2L2 (BCL2 like 2)
- PALM2AKAP2 (PALM2 and AKAP2 fusion)
- UNC119B (unc-119 lipid binding chaperone B)
- UBE2L3 (ubiquitin conjugating enzyme E2 L3)
- TSPAN8 (tetraspanin 8)
- FSCN1 (fascin actin-bundling protein 1)
- RPL22 (ribosomal protein L22)
- MRPS15 (mitochondrial ribosomal protein S15)
- UQCR10 (ubiquinol-cytochrome c reductase, complex III subunit X)
- NHLRC2 (NHL repeat containing 2)
- DKK2 (dickkopf Wnt signaling pathway inhibitor 2)
- CALCB (calcitonin related polypeptide beta)
- INTS14 (integrator complex subunit 14)
- CLASRP (CLK4 associating serine/arginine rich protein)
- GSTK1 (glutathione S-transferase kappa 1)
- PACSIN2 (protein kinase C and casein kinase substrate in neurons 2)
- DMAC2 (distal membrane arm assembly component 2)
- GGPS1 (geranylgeranyl diphosphate synthase 1)
- DEPDC5 (DEP domain containing 5, GATOR1 subcomplex subunit)
- VPS28 (VPS28 subunit of ESCRT-I)
- ADGRE2 (adhesion G protein-coupled receptor E2)
- TRMT112 (tRNA methyltransferase activator subunit 11-2)
- MGA (MAX dimerization protein MGA)
- IPO7 (importin 7)
- PDIA3 (protein disulfide isomerase family A member 3)
- DNAJA1 (DnaJ heat shock protein family (Hsp40) member A1)
- FEN1 (flap structure-specific endonuclease 1)
- RIC8A (RIC8 guanine nucleotide exchange factor A)
